Organism: Rattus norvegicus
Source: Enrichr library DrugMatrix
Set type: genes differentially expressed in rat or human cells and tissues after a compound
Resource: https://ntp.niehs.nih.gov/drugmatrix/

Up-regulated or higher (310):
Aadat Abcb6 Abcc2 Abcc4 Abhd14b Acaa1b Acaa2 Acadl Acox1 Acsl1 Acsl3 Adh1c Agpat1 Ahcy Ak3 Akr1b15 Akr7a3 Aldh3a2 Aldh6a1 Anp32a Apoe Araf Arid2 Arl6ip5 Asns
Atp1b1 Atp5mc1 Atp5mc2 Atp6v0b Bdh2 Bmp4 C13h1orf115 C1qbp C7h8orf82 Calb1 Canx Cbs Cbx6 Cd63 Cd74 Cipc Cisd3 Cldn7 Clp1 Cmpk1 Cnn3 Cnot8 Comt Copg1 Coprs
Cpq Cpt1a Creg1 Csad Csrp1 Cstb Ctbp1 Ctdsp1 Cth Ctsd Ctsf Ctsl Cubn Cul3 Cuta Cyb5a Cyb5b Cyp2e1 Cyp4a8 Dab2ip Decr1 Dnajc3 Dnttip2 Dpp4 Dynll2
Echs1 Eci3 Eef1b2 Ehhadh Eif2s2 Eif3g Emc3 Enpep Epcam Ephx1 Ephx2 Eps8 Exosc4 Exosc5 Fcgrt Fhl1 Fkbp11 Fkbp5 Folr1 Ftcd G6pc1 G6pd Gars1 Gclc Gclm
Gdi2 Gldc Glyatl2 Gnmt Gnpnat1 Gnptg Gpx2 Grhpr Grn Gsr Gsta2 Gstm1 Gsta3 Gstp1 Gstt3 Hacl1 Hadhb Hao2 Herpud1 HIAT1 Hmgn1 Hprt1 Hspa5 Idh3g Igfbp3 Ivns1abp
Jade1 Kcna2 Kdelr1 Khk Klf9 Klk1b3 Kmt2b Kti12 Lamp1 Lamp2 Lamtor1 Lamtor2 Ldhb Litaf LOC100125365 LOC103690178 LOC120102456 Lrpprc Ltbp4 Lypla2 Lyplal1 Macrod1 Me1 Mgp Mgst1
Mif Minpp1 Mllt6 Mrpl43 Mrps18b Mrps35 Mtarc1 Mtarc2 Nat8f3 Ncln Ndufb11 Ndufs7 Nedd4 Nedd4l Nherf1 Ninj1 Nipsnap1 Nme2 Nop53 Npm1 Nqo1 Nr0b2 Nr1h3 Nudc Odc1
P4hb Pabir1 Pcbp1 Pccb Pck1 Pck2 Pdk2 Pef1 Pgk1 Pgrmc1 Plekhb2 Plpbp Pmpca Pnpla2 Pold4 Ppfia4 Ppp1r1b Ppp2ca Ppp3r1 Prdx1 Prodh1 Psma1 Psma6 Psmd11 Psmd3
Psmd4 Ptcd3 Ptgds Pttg1ip Pyroxd2 Rab5if Rack1 Rad23b Rap1gap Ren Retsat Rexo2 RGD1561181 RGD1564906 Rhoa Rnf128 Rnf181 Rnf5 Rpl10 Rpl10a Rpl12 Rpl23 Rpl29 Rpl32 Rpl39
Rpl6 Rpp14 Rps10 Rps15 Rps17 Rps19 Rps20 Rps3a Rps5 Rps6 Rps8 Rpsa RT1-Da Sars1 Sdf2l1 Selenbp1 Selenof Selenop Serf2 Serp1 Sert1 Sgta Shmt2 Slc22a12 Slc22a18
Slc25a10 Slc25a20 Slc25a3 Slc27a2 Slc2a2 Slc38a3 Slc3a2 Slc48a1 Slc4a4 Slc66a2 Slc6a18 Smad4 Smim14 Snx5 Spns1 Spp1 Sptbn1 Srm Ssr2 Stradb Suclg1 Sult1a1 Taldo1 Timm13 Timm23
Tmbim6 Tmed10 Tmed2 Tmed9 Tmem134 Tmem147 Tmem205 Tmem248 Tmem252 Tnfrsf12a Tns1 Tprg1l Tpt1 Tsc22d3 Tspan3 Txnip Ube2b Ube2z Ubqln1 Ugdh Ugp2 UGT1A6 Ugt2b7 Uhrf2 Upb1
Use1 Usp2 Vdac2 Vmp1 Vps29 Wars1 Wdfy1 Zc3h15-ps3 Zwint

Down-regulated or lower (290):
Abhd14a Abhd17c Acadm Acsm2 Acss2 Acta2 Actl6a Acy1 Adamts1 Adora3 Adss2 Agxt2 Akr1a1 Akr1b1 Alad Alas2 Amfr Ankrd13c Anpep Anxa1 Anxa5 Apcs Apoo Arhgef18 Aspa
Atp5f1a Atp5f1c Atp5f1d Atp5mc3 Atp5mf Atp5po Atp6v0e2 Atp6v1a Atp6v1h Bbs2 Bckdhb Bkgd Bnip3l Btg2 C18h18orf32 Calm2 Calm3 Calml4 Ccni Cdh1 Cdkn1c Cela1 Cfl1 Churc1 Ciapin1
Cisd1 Clcnka Cltc Cltrn Cog2 Col18a1 Col6a3 Cops9 Copz1 Cox5a Cox7b Crtap Cryab Crym Cryz Ctsh Cux1-ps1 Cwc27 Cx3cl1 Cxcl12 Cxcl16 Cycs Dao Dcxr Ddc
Ddx6 Defb1 Dek Depp1 Dgkg Dio1 Dlc1 Dnaaf9 Dock8 Dpp7 Dus1l Dusp7 Echdc1 Ehd1 Esd Ethe1 Faap24 Fahd1 Fahd2a Fbln5 Fbp1 Fbxo9 Flna Fmc1 Fmo1
Fmo3 Fos Furin Fxyd2 Gadd45a Galnt11 Gatm Gc Glb1 Glod5 Glul Gpha2 Gpm6a Gpr21 Gpx3 Grpel1 Gucy1b2 H1f0 Haao Hadh Hbs1l Hmga2 Hmgb1 Hnmt Hnrnpk
Hnrnpm Hsbp1 Hsd11b2 Hspa4 Hspa8 Hspe1 Iah1 Ibsp Igfbp5 Igsf11 Ipmk Irf2bpl Kank1 Kdelr2 Kgd4 Pnp Krt7 Lactb2 Lamtor4 Ldha Ldhal1 Ldhd Lgals3bp LOC685548 LOC690109
Lrp2 Lrpap1 Luc7l2 Lyz2 Maf Mal2 Map2k5 Map4k3 Marcks Mat2b Mcee Mdh1 Mgat4b Micos10 Mpc1 Mrfap1 Mrpl28 Mrps33 Mrps5 Msmo1 Msrb1 Mtmr11 Mxd4 Nap1l4 Ncbp1
Ndufa5 Ndufb10 Ndufv2 Nedd8 Nek7 Nfe2l2 Nid2 Nit2 Nlgn2 Npc2 Nptxr Nr1h4 Nrep Ola1 Oplah Ostf1 Pah Palm2akap2 Papss1 Park7 Pcca Pcolce Pdcd6ip Pdia3 Pecr
Phpt1 Picalm Pitpnb Pkig Pklr Plac8 Plpp3 Polr2f Popdc2 Ppfibp1 Prc1 Prkd3 Proc Prodh2 Prph Psat1 Psma2 Psma5 Psmb3 Psme1 Psph PTHR1 Pts Rab17 Ran
Ranbp1 Rarres2 Rbbp7 Rbp1 Rdh16 RGD1565889 Rida Rnaset2 Rnpep Rps11 S100a1 S100a4 Sae1 Scnm1 Scp2 Sdhb Sdhd Slc22a1 Slc22a2 Slc25a30 Slc29a3 Slc39a8 Slc3a1 Slc7a12 Smad5
Snn Snrpb Snw1 Snx3 Sod1 Sostdc1 Sparc Spon1 Spp2 St6galnac3 Stmn1 Sub1 Tagln Tbca Tceal9 Tcp1 Tgm2 Tgoln2 Timm10b Tmem14c Tmem223 Tmem256 Tmem50a Tmlhe Tmpo
Tnc Tpcn1 Trim35 Tsen34 Tspan8 Tubb4b Txn1 Tyrobp Uqcrh Washc3 Wfdc2 Ybx1 Ypel3 Zfand6 Zfp36l1

Gene list: Dibromochloromethane-325 mg/kg in CMC-Rat-Kidney-1d
